Organism: Homo sapiens
Source: Enrichr library LINCS L1000 Chem Pert
Set type: genes differentially expressed after treatment with a drug or compound
Resource: https://clue.io/

Up-regulated or higher (39):
- A2M (alpha-2-macroglobulin)
- ABCA1 (ATP binding cassette subfamily A member 1)
- ADAM28 (ADAM metallopeptidase domain 28)
- AKR1B10 (aldo-keto reductase family 1 member B10)
- ALDH1A1 (aldehyde dehydrogenase 1 family member A1)
- BASP1 (brain abundant membrane attached signal protein 1)
- BCL6 (BCL6 transcription repressor)
- C3 (complement C3)
- CCL21 (C-C motif chemokine ligand 21)
- CD14 (CD14 molecule)
- CD163 (CD163 molecule)
- CFB (complement factor B)
- CFH (complement factor H)
- CHGB (chromogranin B)
- CLU (clusterin)
- CXCL12 (C-X-C motif chemokine ligand 12)
- CXCL14 (C-X-C motif chemokine ligand 14)
- FKBP5 (FKBP prolyl isomerase 5)
- GPNMB (glycoprotein nmb)
- GPRC5B (G protein-coupled receptor class C group 5 member B)
- ID2 (inhibitor of DNA binding 2)
- ID3 (inhibitor of DNA binding 3)
- IL1R2 (interleukin 1 receptor type 2)
- MAF (MAF bZIP transcription factor)
- MTUS1 (microtubule associated scaffold protein 1)
- NEAT1 (nuclear paraspeckle assembly transcript 1)
- NPDC1 (neural proliferation, differentiation and control 1)
- NRCAM (neuronal cell adhesion molecule)
- PAPSS2 (3'-phosphoadenosine 5'-phosphosulfate synthase 2)
- PDGFD (platelet derived growth factor D)
- PPP1R3C (protein phosphatase 1 regulatory subunit 3C)
- RGS5 (regulator of G protein signaling 5)
- SELENOP (selenoprotein P)
- SERPINA3 (serpin family A member 3)
- SERPING1 (serpin family G member 1)
- SLC2A5 (solute carrier family 2 member 5)
- SPARCL1 (SPARC like 1)
- TSC22D3 (TSC22 domain family member 3)
- VNN1 (vanin 1)

Down-regulated or lower (47):
STX1A, PHLDA1, ODC1, PHLDA2, BHLHE40, TRIB2, MMD, CLDN4, IER3, TGFBR3, EGR3, PTN, STK26, MYC, EGR2, SPRY2, HBB, GEM, DUSP2, FOSL1, EMP1, FKBP11, PDGFC, DUSP5, ALB,
HES1, IER2, SPRY4, MXRA7, BANK1, GUCY1B1, AREG, EGR1, MYBL1, DUSP6, CCN1, TMSB15A, ETV1, TNFAIP8, HMGA2, DUSP4, ARHGEF2, CCN2, ALDH1A3, GDF15, EGR4, EPHA2

Set: LJP006 MCF10A 3H-AS-605240-0.12
